GNG7
Homo sapiens, Harmonizome dataset LINCS L1000 CMAP CRISPR Knockout Consensus Signatures

guanine nucleotide binding protein (G protein), gamma 7.  (NCBI Entrez Gene Database, 2788)

Link: https://ncbi.nlm.nih.gov/gene/2788
Set type: gene perturbation
Association: gene-gene associations by differential expression of gene A following perturbation of gene B
Measurement: gene expression by L1000 assay

Increased expression (250):
AKR1B10, GABRP, SLPI, S100A9, OLFM4, TM4SF1, CX3CL1, ARID4A, LTF, ALOX5AP, LCN2, MATN2, CCL20, PI3, PCNA, CSGALNACT1, INAVA, KYNU, MTA1, SCGB2A1, RARRES1, GYPC, FLRT3, NR2F1, ADGRL2,
NME4, PRAME, NES, CDC42, MEIS2, NELL2, MUC16, PRTN3, ACP3, PGD, NQO1, NCK1, S100A8, LPAR6, AKR1C3, HCRT, G6PD, ALDH1A2, YME1L1, DHRS3, ABCG2, STON1, CEACAM1, ALDH1A1, PNMA8A,
DUOX2, DYRK3, LGR4, TPM2, CTSZ, XK, CLCA4, FABP7, S100A7, MMP10, LY6D, PBX1, GNAS, KRT13, FAM171A1, IGLL1, LEF1, AMMECR1, AFP, CYP4B1, EYA2, CETN2, SELENBP1, SEPTIN9, ZFP36L2,
GALC, CLCA2, SINHCAF, PLBD1, IVNS1ABP, CASP10, CXCL11, CREG1, ZFP36L1, GREB1, CXCL5, PCLAF, GJA1, SCNN1A, SRGN, PIGB, NMU, AKR1C2, STEAP1, CSTA, CCNB2, KLK7, TMOD1, RGCC, PSAT1,
KCNH2, AHSP, WASF2, NEFH, ARG2, SOX11, CDC42EP3, TAL1, ATP11B, NUSAP1, GIMAP4, KLF1, PLAAT1, PCBP2, VPREB1, CLC, MAP2K6, KRT15, DHRS11, PTN, A2M, CKAP4, MANSC1, RAI14, APOD,
AOC1, TCN1, KLK8, XPO7, COL4A6, EIF1AY, RAI2, CAMK2N1, SVIL, CNN1, ALAS2, RPP38, CAPZB, GRIA2, MUC5B, GABRE, TMPRSS4, DES, TM4SF20, CHI3L1, E2F5, WNT5A, SNRPB, LGALS13, UXS1,
AHNAK2, MS4A3, SLC47A1, NTS, HBD, EMX2, SLC16A4, PDZK1IP1, COG7, ARID1A, GCNT3, TACSTD2, CEP68, CD38, KCNN2, GAS1, TMEM231, CAND2, ALDH7A1, USP3, PRKCA, PEG3, TRIM29, NFE2, SPA17,
CEACAM7, WT1, PCK1, HMBS, SLC2A4RG, MPPED2, ADAM10, PCCB, TNS1, TGM2, NSDHL, AMPH, STAM, OPN3, CRISP3, APOA1, KIAA0232, TIMM9, KLK2, RAD23B, GIMAP6, IDH1, NPTXR, SRC, TBC1D31,
MGAM, DPEP3, FKBP9, NEBL, DEFB1, TALDO1, MLF1, SLC4A1, ACE2, CEACAM8, IDH2, CDC42EP4, ARMCX2, CD74, ASS1, KLK3, KRT5, UNC119B, SCGB1D2, CLEC5A, GDI2, PCOLCE2, PRG2, EIF2AK2, SYNM,
MED22, NLGN1, APEX1, BLVRB, ALDH5A1, SNCAIP, DET1, DIPK1A, PRSS21, ID4, UBAC1, SIRT3, EDN3, PSIP1, PLAT, SNRPA, CDC42BPB, FCGBP, ELP1, ARHGAP6, CTNND1, KAZN, TRIB2, FOXO1, COL1A2

Decreased expression (250):
EIF5A, CXCL12, IFI6, ISG15, CCP110, ARHGAP29, CADM1, CYP2B6, ADIRF, MAP7, IFI27, KCNS3, SLC31A2, CLU, HMGCS2, MCOLN1, RHOB, ATP8B1, DNAJA3, TSC22D2, FABP4, ATG3, TFF3, HOMER3, CD36,
ZNF160, FBXW12, SLC35F2, ARL6IP1, SC5D, ASCL1, LPCAT1, NOTCH2NLA, ADGRF5, SFTPC, PURA, HSPB8, SLC39A8, SYNE1, PRR11, ZNF721, CILP, ALCAM, PDGFRL, APLP2, CMAHP, RNF13, PPIF, SEPTIN4, NEAT1,
GCH1, MAFB, WASHC4, NUAK1, CD163, ZNF91, ZBTB20, S100A4, DCPH1, H2BC5, HACD3, DSE, ADRB2, CST3, PLAAT3, ADH1B, THBS1, NRN1, SPINK1, TXNIP, TYMP, RUNX1, GUSBP3, HAUS2, ETNPPL,
PTK2, QKI, CYB5A, RASGRP3, TPD52, DCLK1, VPS4B, CGA, DNAJB6, RAPGEF5, HSPA6, BGN, FBN1, UGT2B15, ARHGEF40, CFD, CYFIP2, ITGB1BP1, MT1E, WSB1, PHACTR2, SPINK2, CFH, HSPH1, F13A1,
KDSR, MBL2, NR3C1, DIP2A, CTSA, EVI2A, C1R, GAS6, CKS2, ASPN, INSIG1, CCL19, CLEC3B, MT1M, SNAI2, NPIPB3, MFAP2, ADCY9, LIMCH1, PPARG, AMIGO2, STK39, CD9, HSPA1A, ZNF281,
SPOCK1, FBP1, ALDH2, SMURF2, ACSL1, EVA1B, SFXN3, GREM1, ABHD3, FOLR2, HEXB, PLS3, SPON2, OASL, GUCY1A1, PTPRD, OAS1, TARP, IFIT1, RET, IL6, TAOK1, C4BPA, CDK17, TMT1A,
NAT1, GNG11, BBX, PPP1R14B, HMOX1, HSPE1, EPCAM, MNAT1, CPVL, ANKRD28, GLIPR1, RRAGD, MTCL1, GTF2H3, AQP9, FUT8, PHLDA1, GNG12, F2RL1, IGHMBP2, LPAR1, WDR47, ZNF611, AMACR, ARL6IP5,
SERINC1, CCNA2, CRK, GEM, TAF1D, LYVE1, COX6A1, IFIT5, LONP2, HPX, INHBA, TMEM63A, MPC1, PTS, SLC38A2, FBXO2, TFPI, TNFSF10, CHORDC1, DPYSL2, IKBKE, C2, BCAS2, CORO1C, LYST,
OLFML2B, OGDHL, STX3, DUSP7, ARHGEF10, SRPX, HSD17B7, FRY, PRODH, FCN3, CXCL2, GADD45B, CGRRF1, TPST2, CBR1, CRBN, PON3, TSPAN13, AOX1, TTR, RABGGTB, FAM13B, ANGPTL4, RNASE1, PELI1,
PSAP, IRAG2, C6, SFTPA2, NKX2-1, FILIP1L, ZBTB35, OSBPL8, THBS2, CFP, SERPINI1, ATP6V1A, MFAP3L, CEPT1, C7, RNFT1, DOCK9, FLNB, TTC39A, EFEMP1, IRF7, QSOX1, MFSD1, HSPB1, CD300A
